Organism: Rattus norvegicus
Source: Enrichr library DrugMatrix
Set type: genes differentially expressed in rat or human cells and tissues after a compound
Resource: https://ntp.niehs.nih.gov/drugmatrix/

Up-regulated or higher (340):
Rps10, Irf2bpl, Tmem9b, Eif2b4, Tspan8, Ddi2, Faap24, Spp1, Glod5, Rps17, Ctsd, Tmcc2, Adamts1, Ppfia4, Hprt1, Ddc, Acsl4, Cebpd, Serpina10, Grpel1, Maf, Atp5f1a, Mrps35, Npc2, Mrps30,
S100a16, Wdr1, Rad23b, Hspe1, Cox7a2l, Nme2, Glycam1, Pabir1, Ndufb11, Snx5, Prr14, Snrpel1, Mrps7, Trim28, Sar1b, Use1, Ctsl, B3galnt1, Ccl6, Arf4, Pnpla2, Ipo7, Mmp2, LOC494529, Rsl1d1,
Smad5, Rfwd3, Decr1, Nap1l1, Cops9, Capn15, G6pc1, Ldhal1, Mrps5, Farsb, Hand1, Selenoh, Sert1, Txnip, Immt, Gadd45a, C5h1orf210, Fam120a, Rbbp7, Tmem176a, Mgat3, Emc3, Smtnl2, LOC120101643, Ube2b,
Tmod3, Tacr1, Fgl2, Selenof, Rpl12, Zfp746, Rpl21, Cdh1, Popdc2, Alox15, Tarbp2, Itpa, Psmc5, Atp6v1f, Ppa1, Rbis, Ehhadh, Smagp, Clec4f, Hnrnpk, Fmo5, Sult1a1, Timm10, Tmem50a, Pon2,
Washc3, Lamtor2, Rpl23, Cd53, C1qc, Lcn2, Cd74, Rheb, Bcas2, Ybx3, Psma2, Tmem252, Msrb1, Irak2, Nfe2l2, Cox5a, Btf3, Gadd45gip1, Ibsp, Gsta2, Lyz2, Son, Plrg1, Lypla2, Rab11a,
Ostf1, Lgals3, Prph, Jade1, Tmem256, Rpl32, Scn4a, Cdc50a, Rps5, Chmp5, Prps1, RGD1561181, Pfdn5, Rps19, C1qa, Stat3, Bzw2, Acaa2, Tob2, Itprid2, Sdcbp, Tagln2, Shisa5, Sod2, Xylb,
Cdk1, Glul, Hspa8, Vim, Mrpl41, Rin2, Sec11a, Irf1, Gnpnat1, Sorbs1, Arl8a, Dnaja2, Rack1, Hadhb, Rexo2, Wfdc2, Rbm3, Minpp1, Gda, G3bp2, Vps29, Psmd5, Ndufb10, Ltap1, Kcnt1,
Tmem14c, Adora3, Epcam, Tmem126a, Tyrobp, Snw1, Ciao2b, Mrpl43, Atp2b1, Vmp1, Apoa1, Enpep, Crym, Vnn1, Rpsa, Depp1, Plac8, Psma5, Cstb, S100a9, Glyatl2, Skap2, St3gal6, Apoe, Ctsf,
Plbd2, Spsb1, Cxcl11, Prpf39, Stt3b, Rhog, Rraga, Eif3h, Ankrd13c, Tsc22d1, Ttc1, Pecr, Pnp, Gpx8, Mgp, Banf1, Tgoln2, Glod4, Nlgn2, Txn1, Rpl39, Rps11, Kmt2b, Carhsp1, Psma6,
Pdcd6ip, Anp32e, Ssr2, Npm1, Nupr1, Khdc4, C1qb, Dync1i2, Tes, Pnrc1, Eps8, Vps51, Hmgn3, Psmb10, Pnrc2, Gstp1, Inhbe, Rps3a, Mat2b, Med1, Mrpl18, Ran, Sptlc1, Rfk, Sub1,
Alas2, Dusp11, Rpl35a, Lage3, Erlin1, Hrg, Psmd6, Kctd1, Lyplal1, Lrp2, Rps20, Mrpl28, Fcf1, Tmed7, Fam98a, Plat, Tceal8, Tnfrsf12a, Nptxr, Rab24, Myh9, Cdc42, Churc1, Havcr1, Tcp1,
Anxa1, Cblb, Tmed9, Bud31, Psme1, Serpina3n, Atp1b1, Clns1a, Cp, Tbca, Ldha, Tmed2, Tsc22d4, Slc34a2, Ctsh, Rps6, Dab2ip, Cr1l, Rpl10a, Cib1, Kdelr2, Rbm39, Ppp1cb, Itm2c, Rpl6,
Fth1, Eef1b2, Btg2, Cnn3, Purb, Ube2v2, Bri3, Psma4, Ptcd3, Slc4a4, Eif5, Rhoc, Calm2, Araf, Lmbrd1, Polr2g, Cops4, Ctla2a, Cubn, Ranbp9, Rarres2, Wls, Cnot8, Perp, Ubl3,
Gpx2, Adi1, Tmed10, Acta2, Clu, Sox18, Slc31a2, Bsg, Tardbp, Dcn, Psme2, Laptm4b, Etnk1, Rps8, Nedd8

Down-regulated or lower (260):
Aadat, Abca2, Abhd14a, Abhd14b, Acadm, Acads, Acss2, Acy1, Agpat1, Agxt2, Ak3, Akr1a1, Akr7a3, Aldh6a1, Anapc5, Anp32a, Anpep, Ap2m1, Apcs, Arl2bp, Aspa, Atp5f1c, Atp5f1d, Atp5mc1, Atp5mc2,
Atp5mc3, Atp5po, Atp6ap2, Atp6v1a, Atp6v1c1, Bckdhb, Bckdk, Bex3, Bkgd, C13h1orf115, C17h6orf62-ps1, C18h18orf32, Calb1, Camk2n1, Canx, Ccdc47, Cdip1, Cdipt, Ces1c, Ciapin1, Cisd1, Cisd3, Cltrn, Cmbl, Cmpk1,
Cndp1, Cnpy3, Coa5, Comt, Copg1, Copz1, Cpq, Cpt1a, Crat, Crtap, Cryab, Csad, Csrp1, Ctbp1, Ctdsp1, Cth, Cuta, Cxcl12, Cxxc5, Cyb5a, Cycs, Cyp2e1, Dao, Dcxr, Degs1,
Dek, Dgkg, Dhtkd1, Dio1, Dmgdh, Dpp4, Dusp7, Echs1, Eci3, Eef2, Egf, Eif4g2, Ephx2, Eps8l2, Espn, Etfb, Ethe1, Ezr, Fahd1, Fahd2a, Fbln5, Fbp1, Fbxw5, Fhl1, Fmo1,
Fmo3, Folr1, Fuom, Fxyd2, Galnt11, Gamt, Gatm, Gc, Gclc, Gdi2, Ggh, Glb1, Gpx3, Grhpr, Gsr, Gstt3, Gucy1b2, H1f0, Haao, Hacl1, Hadh, HIST1H4B, Hnmt, Hpn, Hsd11b2,
Iah1, Id2, Idh3g, Igsf11, Il33, Inmt, Khk, Kiaa1191, Kifc1, Klk1b3, Krt7, Lactb2, Lamp1, Lamtor1, Ldhb, Ldhd, LOC100125365, LOC103690178, LOC302085, LOC690109, Macrod1, Manbal, Mbd3, Mccc1, Mcee,
Mdh1, Mgst1, Micos10, Mif, Mpc1, Mpp1, Mpst, Mrfap1, Mrpl16, Nat8f3, Ndrg1, Nherf1, Nisch, Nit1, Nlrp6, Nnt, Nrep, Nudt4, Odc1, Osgin1, Oxa1l, P4hb, Pacsin2, Pah, Pccb,
Pck1, Pdk2, Pdrg1, Pgam1, Pgrmc1, Pkig, Plekha1, Plekhb2, Ppp1cc, Ppp1r1a, Ppp1r1b, Prlr, Prodh2, Prss8, Prxl2b, Psph, PTHR1, Pts, Pyroxd2, Rab29, Rbm8a, Rbp1, Rbpms2, Rdh16, Retsat,
Rhot1, Rnf5, Rpl10, RT1-Da, S100a1, Samm50, Scoc, Sdc2, Sdhb, Sdhd, Selenbp1, Selenop, Sephs2, Sgta, Slc17a5, Slc19a1, Slc22a12, Slc22a18, Slc22a2, Slc22a5, Slc25a10, Slc25a3, Slc25a30, Slc27a2, Slc37a4,
Slc3a1, Slc45a3, Slc48a1, Slc6a18, Slc6a8, Slc7a12, Slco1a1, Slco1a8, Smpd1, Snx3, Snx6, Sod1, Sostdc1, Sparc, Spp2, Sptbn1, Srsf5, Stmp1, Sult1c2a, Sumo3, Sypl1, Tbc1d14, Tceal9, Tff3, Thnsl2,
Tmbim6, Tmem127, Tpcn1, Tst, Uap1l1, Ugdh, Umod, Vegfa, Wbp2, Ywhah

Set: Ibuprofen-263 mg/kg in Corn Oil-Rat-Kidney-5d
